# PACOCF3

Organism: Homo sapiens
Source: Enrichr library LINCS L1000 Chem Pert Consensus Sigs
Set type: genes differentially expressed after treatment with a drug or compound
Resource: https://maayanlab.cloud/sigcom-lincs/#/Download

Up-regulated or higher (247):
PTP4A1, SLC6A8, RRM2, MT1H, FST, HMOX1, TENT4A, PLCB1, CEP57, SERPINB6, NETO2, PRPS2, MCM2, TP53BP2, TPM2, IL13RA1, TSPAN13, HINT1, CCNA1, BEX1, GPX7, CHEK1, G0S2, KLF10, SLC12A2,
EMP1, ATF5, LSM5, ECM1, CACNA1A, FGB, PRTN3, BST2, PRKCSH, NDN, NUSAP1, AGTR1, MT2A, RRAGD, COG5, TP53I3, NRCAM, ERBB4, DERA, KRT17, CA2, CAMK2N1, HSPA1A, AKAP8L, NR2F1,
IGFBP4, ENAH, AREG, ATP2A3, OLFML3, LEF1, MT1F, CHMP6, SIX2, PLTP, APBB2, PPDPF, CXCL12, MSN, PTK6, PXDN, PIGP, FABP1, ZWINT, SRC, SLC75A1, DNAJB6, UNG, UBE2J1, ACAT1,
ELANE, CLDN7, ENPP2, SPATA20, MFAP2, TMEM176B, JUND, CYP2E1, PRSS21, SCGB2A2, CA12, NAP1L1, CXCL3, CD34, CRABP2, MAGEA12, PTGER4, PHYH, P4HA1, SCG5, MAGEA6, BSG, KRT19, MT1HL1, RBKS,
LYZ, NREP, CYBA, GALNT12, GSTZ1, KCNJ2, WSB1, KRT14, CEACAM6, SLC2A5, CACNA2D3, FBXO11, UFM1, SETBP1, NMU, PCLAF, TSC22D2, TRAPPC3, LMO2, CDCA4, DACH1, LUM, TBX2, SYCP2, TM4SF20,
CHAC1, CLEC11A, IL13RA2, CPS1, NKG7, ADAT1, TYMS, RHOBTB3, SERPINB1, KIF5C, HEPH, PTGER2, IGFBP1, RASA4, F2R, SCGB2A1, SPAG4, A2M, SST, ACTA2, DNAJC12, MT1E, BCAR3, PDE1A, TSPYL5,
CD69, FGG, PRAME, POPDC3, GZMB, SHC1, IPO13, MTA1, PLCXD1, MAGEA1, LAMP5, TRIB3, BEX3, TBX21, S100A2, PLOD2, GNG11, MMP2, MGLL, HMGA1, COL3A1, CX3CR1, PLVAP, EPHX1, ACBD3,
DNAJC15, MPO, APLP2, KRT5, CXCL2, NOTCH1, JADE2, CRTC3, PSMD10, MSL1, DNAJA3, CLGN, PRR4, CLDN5, INHBB, C2CD5, PLAC8, GPI, LBP, CASP7, INSM1, PROM1, CCDC85B, CALR, ARMCX6,
ETFB, SRGN, PITX1, COL6A2, CTSZ, NCK2, SPON2, MAGEA3, RPS4Y1, AKR7A2, RHOF, TXNIP, C1QB, LAMA5, PARP6, TNC, EYA1, AOC1, COL6A3, SAMSN1, MDK, RBM34, DCHS1, KCNN4, EMX2,
ARID4B, KRT7, EIF5A, QDPR, KYNU, ABCG2, BCL3, FOLR1, GALC, SPINT2, LTBP3, PCCB, PTHLH, ECH1, MEST, ABCG1, PAPSS2, TGFBR2, LAMA3, SERPINB2, MT1G, CDC20

Down-regulated or lower (240):
SCD, PLA2G2A, IKBKE, HLA-F, CHI3L2, FDPS, BASP1, DHRS7, SERPINE1, PLN, PIK3C2B, AUTS2, LYN, SERPINA3, FOSB, STX6, BIK, GAS7, ACADL, DPYSL3, PSPC1, MCUB, LRIG1, EDEM1, CHL1,
CD74, CHMP4A, LRRC15, EZR, PDPN, ALDOC, THY1, RAPGEF2, ELOVL5, PPFIBP2, PLAT, GPM6A, TBC1D9B, THBS4, MSMB, CFAP20, PTPRK, CNN3, MTCL1, MERTK, PPP3CA, FABP7, MATN2, MAP7, MAN1C1,
GMPR, CSF2RA, SAMD4A, PSMB9, MAFB, NRN1, SIRPA, PDLIM3, SQLE, DDR1, ENOPH1, HSPA12A, TUBB3, FAM3C, OLFM1, FNTA, PLP1, PLAAT3, S100A7, CCN2, SAT1, HLA-B, CLEC7A, ZDHHC11, ANXA2,
JAG1, DHCR24, CNIH1, STEAP1, MFAP3L, PAK1, WEE1, GRWD1, ADD3, MRPL12, CD58, SERPINE2, MMP13, ARFIP1, KAZN, SH3GL3, LGALS3, DKK3, E2F2, FCGR2B, GSTT1, CRKL, KLF6, ARG2, GLO1,
ANXA6, PYCARD, GRB14, LCK, SLC39A14, JPT2, HLF, AHNAK, PDP1, RPL39L, RPA3, CD9, MSMO1, JUN, CES1, MMP1, ZBTB16, SPOCK1, CD1E, MICAL2, CDH3, ZNF395, CAP2, BTG2, STAP2,
CELF2, AQP3, EMP3, VSNL1, CYP2J2, INAVA, TNFAIP3, TJP2, HS3ST1, ATXN1, TPPP3, ALOX5, ARHGEF3, PTK2, CD59, PDZD2, KCNJ15, GPRC5B, C3, ANXA4, WFS1, COMP, PRKCZ, LGALS1, NEK7,
SDC2, CTSH, NUTF2, CBFB, ECM2, S100A10, ACOT7, DYNLL1, GADD45B, ANOS1, TUBB2A, PLS3, BPHL, SORD, MBP, TAP1, CASP10, CASP3, SORL1, SH3BP4, ASPN, CYP1A1, CXCL14, IL32, DAPK1,
TMEM14A, ABLIM1, C1R, CYP4B1, MYCN, CD70, DIRAS3, PMP2, ATP11B, AP1S2, CAPG, NFE2L3, ATP6V1D, NEU1, BAMBI, HLA-C, GPNMB, TCL1A, SNAP91, CAV2, PLA2G4A, LMO4, CDH1, BIRC3, SYBU,
HMGCS1, SCGB1A1, SPRED2, RCBTB2, SCRG1, ADGRG1, PSMB10, FRY, FBXL12, SERPINA5, S100A11, CLDND1, TMEM255A, CAMSAP2, ITGAV, CLDN1, COL11A1, HERPUD1, CD52, LRRC17, SFRP4, ATP10D, RASL11B, GAP43, MYH10,
ZIC1, MAP3K5, SUN1, TAPBP, GREB1, TIPARP, FILIP1L, RAP1GAP, MAPK13, NEFM, PPP2R5E, RAB9A, SV2A, BCL11A, GAS2
